Organism: Homo sapiens
Source: Harmonizome dataset LINCS L1000 CMAP Signatures of Differentially Expressed Genes for Small Molecules
Set type: small molecule perturbation
Association: gene-small molecule associations by differential expression of gene following small molecule perturbation
Measurement: gene expression by L1000 assay

Increased expression (95):
GUSBP11 IGKV4-1 CXCL8 CEP15 UCHL1 IGLJ3 HLA-DQA1 GSN OLFM4 MMP7 UFD1 ADGRG1 PEG10 HSPH1 SQSTM1 CPT1A SCGB1D2 A2M COL6A1 APOD GSTP1 SYNM CES1 ASNS COL1A1
HSPA1A DDIT4 DSP RGCC CEACAM7 GPX2 ZSWIM8 HSP90AB1 XBP1 DNAJB9 IGLV3-19 SLC75A1 LAPTM4B CDH1 GCLC IGKV3-20 BAG3 SCGB2A2 DNAJB6 CHI3L1 CSRP2 TXNRD1 PTPRN2 IGL SFRP4
SLC38A1 HSPA6 FXR1 SLC12A7 SPINK1 ATF3 CHORDC1 GABRP HERPUD1 KRT18 CSRP1 AKR1C3 MYBPC1 COL5A2 ALDH1A1 SLAMF7 1060P11.3 GDF15 TPD52 SLC7A11 PIR S100P PMAIP1 LEFTY1 AKR1C2
AKR1C1 ABCB1 FGFR3 IGLL3P CD24 RAD9A IGHD IGHM HMOX1 IGKV1-5 TMEM176B IGKC IGLV2-23 TMEM176A MAOB DNAJB1 PSMD2 DHRS2 HLA-DQB1 SLC12A2

Decreased expression (53):
CSGALNACT1, EBP, MSRB2, HES1, APOC1, TNIK, CSTA, TMT1A, NR2F2, ZNF586, PLA2G15, TRIM14, OSBPL10, HGF, MAPKAPK3, GTF3A, LOX, VAT1, BIK, TNFSF10, FRY, CD36, RGS13, ELOVL6, CCNG1,
SLC1A1, NDUFA3, CTSC, IFRD2, PRKCB, CITED2, IFI44L, QDPR, GPD1L, ZNF91, TNFSF13, GRB14, PCCB, TIMM9, TLE1, FXYD5, SMAD6, DGLUCY, TRIM22, PDLIM2, RDH11, SUCLG2, PRKCD, SPTBN1, TCFL5,
CDH6, STAT3, ACSL1

Gene list: BRD-K88510285_B675700.cdx_PL21_6.0_h_0.04_um
